Organism: Homo sapiens
Source: Enrichr library LINCS L1000 Chem Pert
Set type: genes differentially expressed after treatment with a drug or compound
Resource: https://clue.io/

Up-regulated or higher (23):
ADCK2, AHNAK, AMPD1, APOC4, ASGR2, ASH1L, ATP6V0A2, ATRX, C6orf62, CAT, CD40, CHKA, DIPK2B, DNASE1L1, FKBP1A, GAS2, GOLGA1, GPATCH8, HSD17B12, NTRK2, NUP133, RAB27A, SEC22B

Down-regulated or lower (21):
GNG5, HAVCR1, NUDT7, PPP1R14B, COPS8, MTCL1, MIIP, SLC26A1, WASHC3, COPS7B, EPAS1, CEP76, IL27RA, PPP1CA, B3GNT3, CPD, DTNA, DKFZP434A062, TMT1A, IL6ST, TXNRD1

Gene list: CPD001 MCF7 6H-azathioprine-10.0
